Set: CRCGN015_MCF10A.WT.HP_24H:O19
Species: Homo sapiens
Database: Harmonizome dataset Carcinogenome Chemical Perturbation Carcinogenicity Signatures
Description: sulfallate 100.72 um perturbation at 24 h in MCF10A.WT.HP (Carcinogenome)
Set type: small molecule perturbation
Association: gene-small molecule perturbation associations by differential expression of gene following small molecule perturbation
Measurement: gene expression by L1000 assay

Increased expression (46):
GPER1 DUSP11 WIF1 PDLIM1 GNAI1 EDEM1 SUV39H1 WFS1 TXNL4B ACAA1 H2BC21 ZBED5 CNRIP1 HPR DHRS2 CPB2 TSPAN6 TFDP3 SLC38A2 ITGAE PEX2 ZFAND1 HPD TOPBP1 RPP38
CCL7 FBXL12 HPS6 SNX3 TPSG1 ATG5 DCPH1 SDF2 ACSM5 LAMTOR5 ZZZ3 CYP4A11 BET1 NCK1 SESN1 CADM1 ZNF862 RMND1 TMSB15C SLC29A3 KAT6B

Decreased expression (42):
- GDF15 (growth differentiation factor 15)
- CAB39 (calcium binding protein 39)
- VDAC1 (voltage dependent anion channel 1)
- BASP1 (brain abundant membrane attached signal protein 1)
- CCDC86 (coiled-coil domain containing 86)
- NPDC1 (neural proliferation, differentiation and control 1)
- TIMP1 (TIMP metallopeptidase inhibitor 1)
- STXBP2 (syntaxin binding protein 2)
- PRPF4 (pre-mRNA splicing tri-snRNP complex factor PRPF4)
- CCNB2 (cyclin B2)
- PPIE (peptidylprolyl isomerase E)
- PARP2 (poly(ADP-ribose) polymerase 2)
- ANXA2 (annexin A2)
- PSMD2 (proteasome 26S subunit ubiquitin receptor, non-ATPase 2)
- KEAP1 (kelch like ECH associated protein 1)
- CANT1 (calcium activated nucleotidase 1)
- PFN1 (profilin 1)
- MAP4K4 (mitogen-activated protein kinase kinase kinase kinase 4)
- EXOSC4 (exosome component 4)
- TXLNA (taxilin alpha)
- PLOD3 (procollagen-lysine,2-oxoglutarate 5-dioxygenase 3)
- STK25 (serine/threonine kinase 25)
- SUPT16H (SPT16 homolog, facilitates chromatin remodeling subunit)
- MSN (moesin)
- PARP1 (poly(ADP-ribose) polymerase 1)
- NUDC (nuclear distribution C, dynein complex regulator)
- TATDN2 (TatD DNase domain containing 2)
- NDUFV1 (NADH:ubiquinone oxidoreductase core subunit V1)
- POLR1A (RNA polymerase I subunit A)
- CNDP2 (carnosine dipeptidase 2)
- SCYL3 (SCY1 like pseudokinase 3)
- ELAC2 (elaC ribonuclease Z 2)
- KRT14 (keratin 14)
- PSMB7 (proteasome 20S subunit beta 7)
- HNRNPM (heterogeneous nuclear ribonucleoprotein M)
- SSRP1 (structure specific recognition protein 1)
- GARS1 (glycyl-tRNA synthetase 1)
- SMARCA4 (SWI/SNF related BAF chromatin remodeling complex subunit ATPase 4)
- REEP4 (receptor accessory protein 4)
- AP1B1 (adaptor related protein complex 1 subunit beta 1)
- MRPS2 (mitochondrial ribosomal protein S2)
- ATP6AP1 (ATPase H+ transporting accessory protein 1)
